cyclosporine homo sapiens gpl4133 gse25200 chdir
Homo sapiens, Enrichr library Drug Perturbations from GEO 2014

Study: GSE25200
Set type: genes differentially expressed after treatment with a drug or compound
Resource: http://www.ncbi.nlm.nih.gov/geo/

Up-regulated or higher (295):
GSN, PRDX3, 5730528L13RIK, TAGLN, GFUS, SVIL, ACTR3, YNL054W-A, GRM7, SGSH, SPOCK3, 1700022H16RIK, OS05G0440100, MYB, IRF8, NCBP3, SLC35B1, 2300004M11RIK, D630013N20RIK, OS09G0504800, SEPTIN4, RGPD1, NEK8, OR1C1, TOLL-7,
CHD3, RNASE7, TLR8, NFE2, PPM1L, CMTM7, SCAMP2, SORCS3, CCDC106, SYT13, PAXBP1, ASB10, COX7B, CES1F, MUC4, OS11G0449600, CCDC71, CG18193, AURKA, GLPK, RCN3, POLE4, COL1A1, SRPX2, ZFP341,
LANCL1, GSTP1, RHEB, RPL32P3, PELP1, ADM, KLF7, PKP2, RARG, SOS2, SNX13, 5330430B06RIK, OS03G0644000, RBM10, VPS33A, LTC4S, SS18L2, ZFP275, UBXN2B, GM6287, SHD, UBE3D, ASB8, USH2A, ZFAND6,
PYGO2, OS06G0144600, F2RL3, FERD3L, FAM81A, GPATCH2, BPIFC, CPSF3, NUP205, RPL3, 6720401G13RIK, GNAS, UBL5, FCGR3B, INPP4A, PDE7A, PFKL, DHX30, C1orf216, TAF7L, PPFIA4, BCAP31, TGFBI, EPN1, CMTM6,
HIF1A, DAP3, NR1H2, CCNG1, OS03G0187500, B3GAT1, PIGZ, PDP1, AN5103.2, LOC100041574, NUDT6, MBD1, AKR7A2, FCHO1, USP15, ANAPC7, SRSF10, RPL35, ALOX5, TIAM1, TMPO, ESR2, GM6211, MARS2, SCN5A,
RAD23B, 5730590G19RIK, AGRP, SLC22A1, SLC12A4, DMTF1, ADSL, AK3, GSTA3, REEP4, ACSS2, RPLP1, RHOT1, FABP2, SDK1, GFAP, FBRS, DVL3, B230112C05RIK, OS05G0511300, BCAM, C85181, GTF2I, GCC1, PGBD3,
FGFR3, RPS25, SLCO1A5, COMMD8, API5, COX10, FKBP2_PREDICTED, 4921525O09RIK, 1110057K04RIK, ST6GAL2, ACOT12, TAF8, UVSSA, CDKN3, HSPB7, TOP2A, OLFR1507, TRP53BP2, OLFR1022, OS03G0810600, COPZ2, BICD2, CG8065, NREP, EDNRB,
DCTN6, C630004L07RIK, AURKB, TRAM1, BRK1, ESR1, SERPINE1, STK3, RALGPS1, POLR2E, HOMER3, PRPSAP1, GOLGA1, CCL22, FASLG, SMARCB1, PRAMEF12, PHF14, TOP1MT, A730008I21RIK, KDSR, STRC, ARL3, KIF3B, CD47,
GFRA2, MAP3K11, GART, ATP8A1, IGKV1-122, PARD3, NME6, KMT2C, 4833408C14RIK, ANO4, LOC399904, PRDX4, MYEF2, FARP1, 1600010F14RIK, RAB34, SZRD1, TMEM126B, COL3A1, NR2F2, GRM8, WDR86-AS1, CG2127, TRMT10C, TBX2,
CEP126, IBSP, LLGL1, GAPDH, PPIA, VOM2R26, SUGCT, ERBB4, TEKTL1, FURIN, MRPS9, FLRT1, ASGR2, PLLP, SIT1, SEPTIN6, 4930525G20RIK, KIF26A, PDCD5, PRKCD, EP400, NAIP2, XRN1, PPY, WNK1,
MRPL19, GALNT10, GP1BA, ACAA1A, EPHA5, MEG3, A030007L17RIK, FLJ11996, LOXL2, SLC35E4, OS07G0276000, NUBP2, PHC1, OS02G0196300, TMCC2, NPC2, SYT14, BM-40-SPARC, COX8A, OS04G0442200, ERLIN1, GNAQ, V1RH15, TNK1, HSF2BP,
TTC29, OS05G0397300, DEF6, HBB-Y, MOAP1, ACSM3, GPC6, SFRP4, LOC691153, ZNF528, OLFR1167, MAPK11, RPL7A, DEDD, MYO1B, PLAT, CYP2D9, IFT80, RND3, ANGPTL6

Down-regulated or lower (49):
- 1810014F10RIK
- 4930503L19RIK
- 9430032L10RIK
- ACTN2 (actinin alpha 2)
- ADM (adrenomedullin)
- ADSS2 (adenylosuccinate synthase 2)
- ASAP2 (ArfGAP with SH3 domain, ankyrin repeat and PH domain 2)
- ASNS (asparagine synthetase (glutamine-hydrolyzing))
- CABP1 (calcium binding protein 1)
- CORO1B (coronin 1B)
- CREM (cAMP responsive element modulator)
- DDN (dendrin)
- DSCC1 (DNA replication and sister chromatid cohesion 1)
- DUSP3 (dual specificity phosphatase 3)
- ENOPH1 (enolase-phosphatase 1)
- GAL3ST2 (galactose-3-O-sulfotransferase 2)
- HAND2-AS1 (HAND2 antisense RNA 1)
- IL6R (interleukin 6 receptor)
- MGST3 (microsomal glutathione S-transferase 3)
- MME (membrane metalloendopeptidase)
- MMP1 (matrix metallopeptidase 1)
- MRPS31 (mitochondrial ribosomal protein S31)
- MT2A (metallothionein 2A)
- MTMR10 (myotubularin related protein 10)
- MZT1 (mitotic spindle organizing protein 1)
- NECAP2 (NECAP endocytosis associated 2)
- P4HB (prolyl 4-hydroxylase subunit beta)
- PHTF2 (putative homeodomain transcription factor 2)
- PKM (pyruvate kinase M1/2)
- PLA2G4E (phospholipase A2 group IVE)
- PLPP1 (phospholipid phosphatase 1)
- PNISR (PNN interacting serine and arginine rich protein)
- PTX3 (pentraxin 3)
- RANBP9 (RAN binding protein 9)
- RHBDF2 (rhomboid 5 homolog 2)
- RNF215 (ring finger protein 215)
- SLC66A3 (solute carrier family 66 member 3)
- SNCA (synuclein alpha)
- SNRPB2 (small nuclear ribonucleoprotein polypeptide B2)
- SNRPE (small nuclear ribonucleoprotein polypeptide E)
- SSX9P (SSX family member 9, pseudogene)
- STX7 (syntaxin 7)
- TAAR2 (trace amine associated receptor 2)
- TIMM50 (translocase of inner mitochondrial membrane 50)
- TMEM109 (transmembrane protein 109)
- TMEM81 (transmembrane protein 81)
- TRAF5 (TNF receptor associated factor 5)
- TRBV3
- USP16 (ubiquitin specific peptidase 16)
